Gene set: CRCGN015_MCF10A_48H:F02
Species: Homo sapiens
Database: Harmonizome dataset Carcinogenome Chemical Perturbation Carcinogenicity Signatures
Description: diethylstilbestrol 33.49 um perturbation at 48 h in MCF10A (Carcinogenome)
Set type: small molecule perturbation
Association: gene-small molecule perturbation associations by differential expression of gene following small molecule perturbation
Measurement: gene expression by L1000 assay

Increased expression (1000):
PNKP, PRKCQ, DLK1, BBX, HAUS3, IGF1R, FOXE1, RPS6KA5, C2CD3, DOCK5, RASSF9, ELF2, TNNI2, CYB5R1, CHST10, MITF, NOP53, SMIM29, IL1RAPL1, MYH8, TBC1D19, CMTR1, TTC12, RNF144A, WIF1,
NEFL, B3GAT1, DNM3, CASQ2, TMEM268, TESK2, HECTD4, MYH3, CYP39A1, CDKN2AIP, RANBP17, MYBPC2, ARID4A, CAND2, CABYR, GSPT2, CTSO, TNNC2, KIF3A, SDR39U1, MYH7B, TDRD3, ABCC10, KRT33B, GLRB,
TRAF5, ABCC4, ACTA1, ISLR, ERCC6L, GSAP, ADAM7, BMP2K, PLCB4, PLAG1, PDZD8, PPFIA4, ELSPBP1, KLRC3, TUBB4A, NID2, CKM, SYNC, DNAJC24, MLLT3, NIPSNAP3B, EVL, OLAH, PLA2G15, TNNT3,
RNF19B, CAPN6, USP19, KCNJ2, VEZT, CCDC92, MYL1, PTK7, TRIM52, ST6GALNAC2, R3HDM2, ITM2A, GUCY1B1, MFHAS1, ZNRF2, FLCN, SOCS1, KLHL2, SYNE1, MTCL1, B3GALT4, HTN1, NUP58, IDUA, MYOT,
ACTN2, PHACTR1, AGO1, DIAPH3, CPEB3, HPS4, CD247, PTPN20, TRIM8, KERA, PTCD1, CCDC82, TECPR2, KRT24, GCC2, NRIP1, RPN1, LRPAP1, CEP192, SMPX, GZMA, FASLG, RABGAP1L, LRCH1, CLCN6,
DUSP13A, SKIC2, CTSW, NALF2, CA10, SECISBP2, SCN1A, CHST2, AGTPBP1, IL21, LARS2, GNAL, KRABD4, TNIP3, TXLNA, KLRF1, TRIM33, PPM1B, YPEL1, QTRT2, EPHA4, TSGA10, MCTP2, CD69, HSD17B14,
KLHL41, PROS1, TSPOAP1, ENO3, MARK1, AKR1D1, RPA4, MYF6, SLITRK3, NEIL1, PTPN4, PPWD1, HGFAC, KLRC1, TNPO1, TTC28, GZMK, KIF2A, EIPR1, CILP, ZMYM2, TENT5C, EXO5, CRISP1, NABP1,
SLC44A1, NKG7, NEMF, PEX5L, PBX1, PARK7, MYL11, WRAP73, SCAI, SLC12A6, TMEM144, ULK2, ATG16L1, ZCCHC24, PARM1, PIBF1, HTN3, CCND3, ZNF8, GGTLC1, TEX14, CCN6, MYOZ1, FAM193A, PIWIL1,
RNF103-CHMP3, GSDME, PRKCZ, PTGDR, RBM19, MS4A1, SPCS3, CHST11, RAP2A, HSPA1B, THSD4, PIP4K2A, ANKRD34C, CTSK, PRDM4, SPIN2B, LAIR2, SMC6, ARHGAP22, SMG1, ABI3BP, CENPC, COL14A1, MAP9, TSHR,
CENPS-CORT, MCF2, CYP2C19, TP63, KRT31, PLXDC1, PRDM5, SERINC5, LCK, GOLGA4, TPM3, DEFB126, MYOM2, XPO4, PDE10A, PRH1-TAS2R14, MOAP1, TAS2R4, CSF2RB, SEC14L5, WWC3, RAP1GAP, EPN2, TXNIP, ACTR8,
EDDM3B, NUP42, ARMCX3, FIP1L1, IKBKE, ATP1B4, TPO, GAK, DOP1A, KLRC4-KLRK1, REV1, CEP97, NDE1, HRC, PPP1R3D, CLCC1, DENND4B, CLCN4, GLP2R, AGA, GRIA4, RNASEL, GPR85, LPA, GOLGA6L9,
ATP2A1, GPR183, CDK8, EPB41L3, RAB15, TEX2, MMP23B, TRAPPC11, FSTL4, PDE4D, DNASE1L1, CCDC106, DICER1, SENP6, RAB33A, CD160, PRPS2, NUCB2, EIF2D, CST2, CASP9, ZNF638, TDRKH, XPA, RAPGEF2,
CUTA, CST4, FOXN1, JCHAIN, BTN1A1, GRK4, SRD5A2, KCNMB3, MARCKSL1, DNAAF11, RANGRF, XYLT2, TTBK2, TAPT1, ERBIN, PTPRD, MAGEL2, GPX5, HERC3, GNL3L, TSC2, BASP1, PLCH2, S100PBP, TNFRSF6B,
MAPKBP1, EPN3, CTAGE1, PARP8, ZNF587B, KCTD7, PLXDC2, PKDREJ, MYOZ2, PDS5B, CHRM3, ACSBG2, HMGA2, SPINT4, GALNT11, FOLH1, NEB, NLGN4Y, SOX30, F2RL2, DCP2, ZNF287, RSF1, EDDM3A, APOL1,
ANGEL2, MTUS2, PI15, CXCL3, ITGB1BP2, CITED1, CEP290, PEDS1, ZNF211, EPPIN, MPPED2, GUSB, RAP1A, FAM204A, ZNF12, BEGAIN, PHF8, TIPARP, KCNAB1, TUT7, ICE2, FPR2, MCF2L2, PLA2G7, RNF8,
ZC3HAV1, DDX17, DROSHA, CNNM4, ZKSCAN7, TAF1, SLC2A4, WRNIP1, SOX5, RC3H2, GCM1, FAT1, MTCH1, ZNF514, TCFL5, SHPK, PLCE1, EXTL2, AMPD1, TBC1D12, GDF11, PI4K2A, IL20RA, NEK1, XCR1,
MYH2, PMS2, AP3M2, OR7E24, S1PR5, PTP4A2, SLC25A31, ABHD11, C2CD2, FAM76A, OSR2, PPIB, FANCE, NUDT11, MYOG, MTRF1L, MPIG6B, PGR, IDO1, ADAMTSL2, RAB29, KLRC4, RSRC2, PIGG, GPN1,
ITGA1, BTBD1, CLEC4E, GNPTAB, TMOD2, ZNF813, TCEAL9, MAP4K4, ZNF518A, MTR, KRT34, APOF, SSBP2, GNA14, UBXN2B, ADAM2, MYF5, EXOC3, FYB1, NUDT19, EPS15L1, WDR33, SPART, CSRP3, PUDP,
TRPC1, SLCO5A1, BEX3, NBPF3, EHD3, CYP24A1, PRSS12, FIS1, ITGA9, HHAT, CCDC30, NRIP2, GP6, LRTM1, SBNO1, ZNF493, TRIM66, TBXT, AP4E1, HAVCR1, PDE1B, MIS18BP1, ASAH1, DENND5A, TEAD1,
UBASH3A, ICAM4, DDX42, TCF12, RAG2, MRPS18C, VSIG10, FAM13A, CHRND, SLC16A6, MSANTD2, GRK3, FZD10, PVRIG, SARAF, TCEAL4, POLR3C, MDM2, FCER1G, IL7R, PUS7, LYN, CYP1A2, ACVR2B, SLCO1B3,
SPON2, PDIA4, LCP2, XPNPEP3, PTPRM, TXK, OR7A17, LZTR1, KIFAP3, ZFYVE9, MBNL3, DTNB, TG, NALF1, SLC2A1, COL21A1, CYP2B6, SCN11A, SLC2A9, BEAN1, SETD1B, NDUFAF3, NT5M, COXFA4, PFKM,
PLAT, MMP7, GRM5, SLCO1A2, KCNV1, ATAD2B, NCKAP1, PDIA3, CORO2A, WDR11, COA1, SCRIB, CACNA1H, TULP4, COLEC10, PRKACB, ADGRE3, TRDN, ARHGAP5, CD244, ANO1, HERC5, TSBP1, NCKIPSD, RYR1,
ACAD8, MTMR1, RYR3, SGCA, TOGARAM1, CCL23, IFI6, PABPC4, ITGA2B, MOG, ZNF26, PDE6B, SORCS3, ZNF780B, TSPAN4, RAPSN, DPYSL4, MROH9, NCAM1, DCAF16, ARPP21, TBX3, HERC1, SPICE1, USP9Y,
GAPDHS, MPP2, LIM2, TBC1D9, CPLANE1, CCDC88C, MSH3, LDHAL6B, ERCC6, IQSEC1, ITGAV, KIAA0319, SYNPO2, MMP26, HDGFL3, VPS13A, COL13A1, APOBEC2, SUSD5, ITGAX, SMAD5, STOML1, POLR3B, WNT2, DNAAF5,
GPR25, LRRC1, PPP1R12A, FYCO1, ADAM23, KCNS3, AASS, SCUBE2, NEFM, NMBR, IRS1, CLEC4M, PPP1R9A, WDR44, FAM169A, PYHIN1, MYL2, GSG1, TPP2, ENTPD3, SMR3B, SCAPER, GML, KIAA0319L, HGSNAT,
KATNB1, DOCK3, VPS50, LPAR4, PSMC3IP, NANOG, CDKL1, SH3TC2, GABBR2, PHF14, NCDN, SLC35F5, OR7A10, SSH1, SLAMF1, CKMT2, GUCY2F, CLN8, MS4A2, ASIC2, PCDHGA10, KAT2B, AP5M1, PIGZ, JRKL,
KRCC1, ERBB4, CST1, FAIM2, CUL2, PCDHGB5, WASHC5, OR11A1, RIC8B, DDI2, CRHBP, ABL1, ANKRD37, ANKS1B, NCOR1, ARL6IP5, ZNF154, LMO7, NSG2, CORIN, CSGALNACT2, NUP62CL, CREB5, TRIM45, IFNAR1,
TRANK1, SPIDR, CLUL1, SLC25A15, CCL19, IFNA8, BBS9, ELK4, DAZL, TULP2, TMEM59, DIXDC1, CEP83, ZNF142, OLFML1, ARMCX6, NOTCH2NLB, KCNJ12, BTN2A1, BRDT, RPL10A, COL4A6, FAF1, ASB4, IL18RAP,
NAA60, CD7, CFAP45, ASB9, VPS33B, ADAMTSL3, AGK, KRT33A, ANKRD6, NUCKS1, RASL11B, GALNT1, ZFP91, FOXF2, TMEM165, ADAM29, ZNF862, LOC107986346, MAGEB4, TESPA1, NKX2-2, MS4A5, HEXB, WDR73, NGLY1,
IFNA2, ACHE, VWA5A, MTMR6, SULT1E1, ADAM21, USP29, SLC35E2B, CR2, SUV39H2, FUBP3, TAS2R1, PPM1D, RFPL1, MYB, IFIT2, RFX3, SUGP2, CCDC144A, RNASEH2B, AMOT, ADGB, BCAS2, TP53AIP1, OLIG2,
SRPK3, SERPINB13, SMPDL3B, PHF21A, ZNF76, RNF115, ADGRG3, UBA52, ZIC4, MC4R, ZFYVE16, ACADSB, ZAP70, CENPU, RYR2, MVB12B, MYO1F, TRIM49D2, AUNIP, FGR, ZNHIT6, RFC5, BTBD3, CYRIA, PCDHGA8,
CNTN6, SNAP91, FGF3, KRT38, INTS11, TESC, ARMCX2, ZNF83, MATN3, RAVER2, IGFBP4, IFNA5, NMNAT2, SRPK2, GOLGA8N, EIF5A2, TAAR2, BBS1, ATP8A2, FETUB, NDST2, LDB2, UBR2, EGR4, LAMC3,
IFT81, KLHL35, WDR19, CFAP43, DGKI, HTR6, SLC22A3, PLCL1, INPP5F, DISC1, FUT8, SPACA1, CHFR, EPB41L5, ANKRA2, HMGXB3, IVD, ANKRD7, VPS41, ZNF124, POU4F2, TRPC5, NR3C2, HRH4, TLR5,
AGO4, FFAR2, USP53, KCNJ10, NME5, SRBD1, FBLN1, ANKRD44, HOXD1, CTSH, DNAJB14, SVIL, EFNB2, GRIN2B, SLC24A4, MYL4, PPEF2, PARD6B, TAS2R8, THUMPD1, RNF17, MORC3, ABCC9, FPR1, TUSC3,
SGPP2, SNX7, PLAAT1, H2BC5, ENPP4, ZPBP, ZNF157, MAGEC3, APOC1, WHRN, IFNW1, GALNT15, FAM149B1, SLC24A3, FAM135A, ARHGEF9, OR1D4, HNRNPC, MPHOSPH9, SHOX, LPXN, ALMS1, THOC5, JARID2, BMP8A,
KCNA4, PHLDA3, PPP1R3A, PGK2, OR2J2, GABRR1, DGKB, KLRB1, CNTN5, SPO11, TPST2, TNNI1, SLC30A4, TTC21B, PRKCB, TMEM35B, SIM2, DET1, REEP1, ST8SIA3, APBA2, ATP2C1, LDAF1, ARPIN-AP3S2, NDUFAF7,
RAB38, RORB, ADD3, SSPN, CDADC1, SLC6A5, KLF12, TFDP2, CCDC70, STON1-GTF2A1L, RAB36, DHRS7, VPS45, JAM3, FARP2, SNAPC5, TBX21, VSTM4, PCDH11X, NAP1L3, CYLC2, TEX12, MORC1, MYL5, SPANXB1,
FAM8A1, RBM12B, NOX3, SCN5A, TMEM212, PNMA8A, TAF1B, SYNRG, HSPA1A, USH2A, MGAT4C, ZNF148, ADCY10, ZC3H4, SLC4A8, TLR6, LUC7L2, CACNG1, CR1, PPCDC, HSD17B3, CDH20, CNKSR2, GPR135, IZUMO4,
RIN2, GREB1, SLC45A2, TAS2R9, RCBTB1, IL12B, PAPOLG, MMAB, ZC4H2, EFHC2, SRP19, MICALL1, MKRN1, DUOX2, PF4V1, TRPC3, WDR47, ZNF234, AREL1, ZNF446, RBL1, PDE6C, GPR18, SSTR1, SPG11,
FICD, NFE2L3, TTI1, FMO3, SCYL3, SLC11A2, MAU2, SPECC1L, KIAA0408, SPATA6L, OLFM4, VRK2, ADAM18, TRAT1, SLC22A1, SMURF2, EXOC6B, SRSF11, BTG4, NAA40, SECISBP2L, ZNF749, HEY2, ARAP1, STAT4

Decreased expression (692):
GOLT1B, MSMO1, MT2A, MT1X, PRKCD, MELK, MVP, MAPK3, GFUS, RECQL, SLC35A1, ST14, CSRP2, USP5, ILK, CDC25B, SLC25A1, YIPF5, TUBB2A, NUDC, TNIP1, CTSD, EIF4G1, BPNT2, BTNL8,
BRMS1L, TFDP1, KDELR1, ATP2C2, STX5, ZBTB35, CENPX, AATF, MSRB1, ATF4, PRMT5, RPL8, RAB5C, PLOD3, AGPAT2, THRAP3, MISP, ADIPOR2, PSMC4, PLD2, MPDU1, PDLIM1, OXA1L, ADAM15, BORCS6,
AK8, MRPL12, SMARCD2, ETFB, ETNK1, MAP2K2, MAPKAPK2, EIF2B5, CHMP1A, SORBS3, DCTN4, ZYX, NR2F6, GRHPR, NDC1, SMU1, CEBPG, PES1, CIAO2B, BCL7C, SINHCAF, IMP4, HARS1, POLD4, TBC1D10B,
SCYL2, EXOC5, INTS13, SLC35C1, TUBB4B, MRPL4, RBM42, STOML2, WDR83OS, ZFYVE21, RAB25, CYB5B, YIF1A, CMAS, U2AF2, EPHA1, S100A14, TAGLN2, DCTPP1, IST1, HNRNPF, SAP30BP, PSMC3, RALB, CDCA3,
YWHAE, STX10, COPZ1, EIF6, UQCRC1, NOP2, GADD45GIP1, IER3, TUFM, CREB3L4, IL22RA1, WDR74, COQ8A, TMSB10, LORICRIN, SIRT7, TMEM135, PNO1, KRT1, COPZ2, PAF1, ELL2, EMC8, SLC1A5, ASF1B,
VDR, MAZ, FXYD5, FOXD1, ZPR1, HACL2, GMPPA, PNPLA2, CNOT8, CLTA, TFG, TMEM267, ECH1, AP1S1, ANXA2, MRPL30, CCT7, TACO1, FKBP5, APRT, ANG, CDK4, MRPL18, B3GNT2, NECTIN2,
CIRBP, HNRNPAB, ENO1, HERPUD1, PLIN3, TERF2, POLDIP2, SDHAF1, GATM, HACD3, ALDOC, EZR, TM4SF5, CARMIL1, FLNA, PSMB5, ZNF16, LASP1, RHOG, HIKESHI, MID1IP1, ISOC2, NIPAL2, CALR, HSPB1,
ARHGDIA, EPS8L3, ABCF3, NDUFA9, NCLN, CD164, DCXR, WASF2, EI24, CHMP2B, HLA-B, F2RL1, ZBTB5, WTAP, TCOF1, NQO1, PUF60, VIL1, ARHGAP4, MRPL15, MYBL2, ATP5F1D, LMAN1, TIMM23, CREG1,
BFAR, VAMP5, RUVBL1, MAP3K2, CDC37, TICAM1, KARS1, HDHD3, NDFIP1, PDCD6, CCT3, TOP6BL, ZNF165, TLN1, TUBA3C, PLK1, TNFRSF1A, GET3, CALM2, CBFB, RAB4B, SERPINB8, CBX8, SIRT6, APH1A,
MUC13, FBL, AP2S1, MT1H, LSG1, ARHGEF16, GRWD1, TJP3, ATAD2, SGPP1, PSMB6, PSMD8, PTMS, GDI2, STX7, ST6GALNAC4, SNRPA, RNF126, ATP13A3, INSIG1, ATP5F1B, BOP1, IBSP, PCBD1, NUP85,
MARCHF5, SCD, GATB, PMVK, NFKBIA, CLTB, PTGES3, RELA, RPS6KA4, ARHGEF10L, BIRC5, KIF2C, CNRIP1, FAM114A2, FAH, UBC, LPCAT3, TUSC2, PAGR1, FTL, RPS6KB2, DAD1, PSMG2, CLIC4, KLF6,
GLOD4, PTX3, SYBU, STXBP2, CCT5, FOSL1, TUBA4A, PTBP1, DHRS9, CLDN15, CYBRD1, CSF3, ZNF232, DCTN3, TMEM208, AKR7A3, PYROXD1, ACOX2, SNRPB, HACD2, SASH1, BSG, PCK1, USH1C, MVD,
MT-ND5, BBLN, TXN2, SPOP, CDHR5, NABP2, PMPCA, ASPSCR1, MRPL58, PAFAH1B3, TWSG1, MED21, SRMS, TMEM259, FLG, LOX, HNRNPUL1, BZW1, MRPS35, UBIAD1, NME1, CNBP, HLA-G, DNAJA2, TAB2,
POLR2I, MTARC2, SRFBP1, MPST, VDAC2, ARMC7, EFNA1, RCC1, MCCC1, PSME3, LDLR, SSR2, EIF4EBP1, PSMD2, APPL2, NDUFS7, GNAI2, COG4, CDC123, DBNDD1, MLF2, S100A10, PGM3, R3HDM4, SHMT1,
C1QBP, TRAM1, IRF5, NUDT21, MRPL37, SLC43A3, PCDHB16, RAB3D, FUT3, B3GNT3, CNPPD1, VEGFB, DSG1, CARM1, DNAJA1, CTDSP1, SCAMP2, BCAR3, GOLT1A, RBP4, NOP16, TMEM185B, PRMT1, CRK, POLR2E,
NETO2, PDCD6IP, GOLPH3, CYTH2, ANPEP, TMX2, CD70, ARCN1, TRIP13, DGAT1, CIB2, ARL6IP4, UTP6, GID8, FLAD1, PEX2, TXNL1, HLA-C, RABEPK, PTBP3, NOP56, RNASE4, MMD, RPS5, ALG3,
AOC1, SH3BGRL3, PRELID3B, MT1E, ABHD17B, MKI67, MRPL24, NRN1, TLK1, EFNA3, HSPD1, SOX9, MAPKAP1, TSPO, FBRS, PSMD13, ETF1, SERPINH1, GABPA, TNFRSF12A, SEC24A, NSMF, PHB2, SZRD1, SLC52A2,
AQP3, ETHE1, ZNF593, MUC5AC, PRSS22, NRBP1, HSPBP1, NPEPPS, MVK, NPDC1, MGLL, JPT1, ZDHHC24, HNRNPM, EML4, DDIT4, GMFB, GIPC1, HSPA8, KIF22, KDELR3, CGGBP1, CCND1, LDHA, SELENOT,
NUDT2, ACTR5, SCRG1, LIMD1, STIP1, HOXB7, S100B, ARF4, DNM2, PON2, LGALSL, CUL4B, HIRIP3, CLCNKA, NDUFV2, PLA2G2A, ZFPL1, CHCHD2, BGLAP, PA2G4, MAP3K1, CALML4, PPP6C, SEMA3B, PPP6R1,
FLT3, EIF4A3, PPP4C, PFKP, RNF39, MICA, DHX38, AURKB, RBMX, UBE2S, CHURC1-FNTB, ZNF768, NAPSA, CDK5RAP1, FAM174C, GCNT3, SLURP1, SLC9D1, H1-10, CLPP, EXOSC5, ACTN4, ZNF322, MT1G, NAPG,
MRPL11, PIP4K2B, MT1F, WDR18, RPL36, HMGCR, FPGS, RBFA, SLC61A1, TPX2, CTDNEP1, PLP2, SS18, SLC39A14, TM4SF4, F8A2, LARP1, MST1R, HJURP, SIAH1, UTRN, RAB30, IFITM3, LAGE3, TMED1,
HSP90AB1, BCAP29, ILF2, ECSIT, BAALC, TUBA4B, TMEM186, PRSS3, NQO2, ALDH3B1, DUSP3, SBNO2, KLK8, DERL2, ACTR1A, DTYMK, MRPS7, NUS1, BMAL2, EIF3K, KITLG, SIGMAR1, JAM2, RAN, RRP9,
MFN1, SLC12A7, IFRD2, EIF3D, TRIP10, CD34, TLE5, CNN2, CRIP2, XRCC6, HMGA1, CES2, ARF5, FAR2, CALCOCO2, HSPE1, DERL1, DDX19B, COG2, PPFIBP2, VAT1, GJA8, EXD3, NDUFAF4, RMDN1,
AKT1, SRGN, HOXB2, CCT8, LILRA6, HRAS, ACY1, OSGEPL1, GRAMD2B, IFITM2, CDC34, MAT2A, DCPS, HSP90AA1, UQCRFS1, ASAP1, LGALS4, PROSER1, MYO18A, SEC13, ASNS, FARSA, ABHD3, SGCE, LILRA4,
ARF1, AP3B1, TRIM28, BSPRY, SRSF2, FOXM1, GNA13, PRB2, VPS4A, P4HB, ASPH, ERO1A, PVR, GGH, PDF, LYPLA1-TCEA1, CPTP, UBE2V1, SLC50A1, MGAT4B, SF3B4, CD36, RABAC1, CALU, ZNF428,
CAMK2N1, SAP30L, MLC1, CCT4, NAA10, TMED2, CABIN1, BLMH, PSEN1, EMD, RDH5, CDX1, ASCC1, HMMR, ESRP1, NPLOC4, SLC67A1, SSRP1, NXT2, DOLK, CHUK, PNPLA3, CERS2, FBXO17, RAD21,
SF3B2, TMX1, BACE2, PXMP4, PLPBP, USF2, ADISSP, COMT, CES1, EPHB4, COX4I1, CYB5A, NOC2L, DOCK6, TMED9, ANGPT1, PARP1, NPIPB6, P2RY2, CA2, DEFB1, PGK1, ELP3, INHBB, DCTN5,
ECHS1, DEPDC1, GDE1, MED16, MAP1LC3B, UCHL1, SCGN, KLK6, MDFIC, RTN4, BANF1, HILPDA, AHNAK2, GPX4, CMC2, CRAT, OS9
